Organism: Homo sapiens
Source: Enrichr library RNAseq Automatic GEO Signatures Human
Set type: genes differentially expressed between conditions of a GEO RNA-seq study

Up-regulated or higher (250):
ABHD17A, AC009133.22, ACAP3, ACTN4, ADAM19, ADAMTS13, ADCY6, ADISSP, AFF3, AHNAK2, AJUBA, ALDH1B1, ALPK3, ANGEL1, ARHGEF1, ASAP3, ATAD3A, BAHCC1, BCKDK, BCL3, BICD2, BUB1, CACNB1, CCNJL, CDC25B,
CDCA8, CDK2AP2, CECR2, CENPO, CENPT, CFL1, CHD1L, CHD7, CHRDL1, CNN2, CPSF1, CRABP2, CRACD, CRAT, CRMP1, CSK, CUL9, CYC1, CYGB, DDX39A, DDX56, DENND4B, DGKQ, DHX16, DKK3,
DMWD, DOCK6, DOLPP1, ECH1, ECM1, EHD3, ENTREP3, EPHA2, ERCC2, ETV1, FAAP100, FAM89B, FAT4, FBLIM1, FBRSL1, FHOD1, FLOT2, FLYWCH1, FNDC4, FOXN3, FOXP4, FPGS, FSCN1, GAA, GALNT8,
GGT7, GJC1, GPS1, GTPBP6, HDAC10, HDAC7, HELZ2, HES4, HLX, HMGA1, HS3ST3A1, HSF1, ID3, IER5L, IGFBP7, IL27RA, IL2RB, INF2, INPP5E, INPPL1, ITGA5, ITGB5, JPT1, KIF22, KLHL17,
KMT5A, KPNA2, LDLR, LIMD2, LIMK2, LIN28A, LMF2, LMNB2, LOXL1, LOXL2, LPCAT4, LRP3, LRRC14, LZTR1, MAD2L2, MAP3K6, MAPK12, MAPK8IP3, MARCKSL1, MBOAT7, MCM7, MCRIP1, MEGF8, MELK, METRN,
MEX3B, MFSD2B, MGAT4B, MMP14, MTA2, MUS81, MYH9, NATD1, NDRG4, NES, NNAT, NOTCH3, OSBPL7, PACS2, PAFAH1B3, PBX3, PCBP4, PCED1A, PCGF2, PCYT2, PDE5A, PDIA4, PDLIM7, PGGHG, PGP,
PIAS4, PIDD1, PKM, PLAT, PLEKHO1, PLK1, PLXNA1, PLXND1, PNPLA2, PNPLA6, POLG, PPM1F, PPP1R18, PPP1R26, PPP1R35, PRC1, PROM1, PYGL, RANGAP1, RCC2, REEP4, REPIN1, RFXANK, RHOT2, RNF166,
RNPEPL1, S1PR5, SACK1D, SALL1, SAMD1, SBF1, SBNO2, SCRIB, SEMA6B, SEPTIN8, SFRP1, SGSM2, SGSM3, SHCBP1, SHISA5, SIN3B, SLC25A39, SLC27A4, SLC2A3P1, SLC75A1, SLC8A1, SMARCD1, SOCS3, SPRED2, SPRY2,
SSH1, ST6GALNAC6, STK25, SULF2, SYDE1, TAF1C, TAF6, TAGLN2, TCF19, TEAD2, TGFB1I1, THBS2, THRA, TIMP2, TK1, TKT, TLE1, TLNRD1, TLR4, TMEM161A, TMEM176A, TMEM176B, TMEM198B, TMEM259, TMEM44,
TOX, TP53I11, TP53I3, TRAF4, TRIB2, TRIL, TRIM11, TRIM25, TUBB3, TYK2, TYMS, UBE2C, UBE2S, ULK1, ULK3, UNC13B, UNC5B, UQCRC1, VASH1, VGF, VOPP1, VPS26B, VPS28, ZDHHC8, ZNF358

Down-regulated or lower (250):
ABCA5, ABLIM1, ACSL1, ACSL4, ADAMTSL1, ADGRD1, AFF1, AGO3, AKR1B10, ALG11, ANGPTL1, ANK2, ARHGAP10, ARHGAP6, ARL4A, ARL5A, ARRDC3, ASAP2, ASPH, ATP6V1G1, B4GALT4, BBX, BMI1, C14orf180, CA8,
CACNA1D, CACUL1, CARMIL1, CAST, CBLL1, CCDC186, CCDC6, CDR1, CDYL2, CEP44, CERS6, CGNL1, CHIC1, CHML, CHRDL2, CHURC1, CLCN5, CLOCK, COBLL1, COL11A1, COL21A1, CPEB4, CTBS, CTNNAL1, CTSH,
CYB5A, CYSLTR2, DCHS2, DIPK2A, DISP1, DTNA, EFNA5, EIF1AX, EIF2AK2, ELOVL5, ENPP1, ERGIC2, ETS2, F10, F3, FAM107B, FAM161A, FAM3C, FAP, FGF2, FGF23, FILIP1, FMNL2, FOSL2, GDAP1,
GMFB, GNAQ, GOLGA8N, GOLM2, GOLPH3, GPCPD1, GREB1L, GSTA4, GSTM3, HSPE1, HSPH1, IDH3A, IQGAP1, ITGB8, ITM2B, ITPR1, ITPR2, ITSN1, JAKMIP2, JPH1, KAT2B, KDR, KLHL15, KPNA5, LAMA3,
LAMTOR3, LITAF, LMCD1, LMOD1, LRRC1, LRRC58, LSAMP, LYRM2, MAF, MATN2, MCC, MCM6, MGP, MIGA1, MINDY2, MIPOL1, MMP16, MON2, MRPL33, MYO1E, NAP1L1, NAP1L1P1, NDFIP2, NDUFA5, NDUFV3,
NECAB1, NIBAN1, NIPAL3, NOPCHAP1, NR3C1, NR3C2, NSA2, NXT2, OGFRL1, OPN3, OR51E2, PALMD, PCDH9, PCSK5, PCSK6, PDCD4, PDCD5, PDE4D, PDE4DIP, PDPN, PERP, PEX13, PHACTR2, PIP4K2A, PLEKHA1,
PLEKHA3, PLEKHH2, POLR2M, PPIP5K2, PPL, PPP1R21, PPP4R2, PPP4R3B, PRKCB, PTPN4, PURA, PUS7L, RAB11FIP2, RAB23, RAB2A, RARS1, RASSF8, REV3L, RLIM, RNF103, RNF11, ROBO2, RSL24D1, RSPRY1, RYBP,
SARAF, SCOC, SCRG1, SEC62, SERP1, SH3BGRL, SH3GL3, SH3GLB1, SIL1, SKIL, SLC11A2, SLC12A2, SLC26A3, SLC2A13, SLC5A12, SLC7A4, SLK, SMCO3, SMPDL3A, SOX9, SREK1IP1, SRP9, SSB, STK38L, STXBP6,
SUCO, SWT1, SYNC, SYNM, TAF15, TBC1D8B, TBCA, TCEAL3, TCEAL4, TCEAL8, TCEAL9, TCTN1, TENT5B, TEX2, THUMPD1, TIPRL, TMED7, TMEM106B, TMEM245, TMEM263, TMEM45A, TMEM47, TMEM50B, TMF1, TMT1A,
TOR1AIP2, TRIM29, TSPAN13, TSPYL2, TUSC3, TUT4, UBL3, UBXN4, UFL1, UGDH, VLDLR, WNK3, WNT2, XIAP, YAF2, YIPF5, YPEL2, ZBTB20, ZBTB41, ZFX, ZHX1, ZNF121, ZNF451, ZNF765, ZNF841

Set: Reconstruction Blood-Brain Apoe4 Pericytes GSE125869 2
Study: GSE125869
